Organism: Homo sapiens
Source: Harmonizome dataset Carcinogenome Chemical Perturbation Carcinogenicity Signatures
Set type: small molecule perturbation
Association: gene-small molecule perturbation associations by differential expression of gene following small molecule perturbation
Measurement: gene expression by L1000 assay

Increased expression (42):
CHN1 GPER1 SUV39H1 NMU AMDHD2 HERC6 PLCB3 POLD4 CYCS NOTCH1 NUDT9 DIPK1A UFM1 PHKA1 GSTZ1 GATA3 MEST AGL RBKS GLI3 RPL36A OSR2 DYRK3 COL5A1 ESD
TNIP1 TKFC TDO2 ADIPOR2 ZNF589 GPATCH8 PRR15L CSRNP2 GIGYF2 XRCC5 KMT5B GABARAP SLC31A2 BBS1 IKZF1 EXOC5 NOSIP

Decreased expression (27):
CCNB2, CD320, MRPS2, IARS2, ADI1, RPN1, TLCD3A, TM9SF3, CDKN1B, FAIM, KDM3A, ENOPH1, TMEM109, HERPUD1, PPOX, DDX3Y, CRELD2, SLC7A5, C1QL1, RFC2, DNAJB6, YEATS4, CCNB1, RAI1, MON1B,
SMIM29, HYOU1

Set: CRCGN010_HEPG2_24H:E23
n-nitrosopiperidine 2.49 um perturbation at 24 h in HEPG2 (Carcinogenome)
